A549 BELINOSTAT 10NM 72H
Homo sapiens, Enrichr library Sciplex Drug Perturbation Signatures 2025

Set type: genes differentially expressed after treatment with a drug or compound
Resource: https://jaspar.elixir.no/

Up-regulated or higher (500):
AAK1, AARS1, ABCC2, ABCC3, ABCC4, ABCG2, ABHD2, ABHD3, ACIN1, ACOT9, ACYP2, ADGRG6, AFF1, AHI1, AKR1A1, AKR1B1, AKR1B10, AKR1C1, AKT3, ALCAM, ALPK2, AMIGO2, ANK2, ANK3, ANKRD17,
ANXA8L1, APBB2, APP, APTX, AREG, ARFGEF3, ARHGAP18, ARHGAP5, ARHGAP9, ARHGEF12, ARHGEF28, ARL3, ARSD, ASXL2, ATF7IP2, ATOSA, ATP1B1, ATP5F1A, ATP6V0A1, ATXN1, ATXN10, BAZ2B, BBS4, BCAS2, BCAS3,
BCAT2, BICD1, BICDL1, BMPR1B, BOD1L1, BRWD1, BTAF1, BTBD7, C1RL, CACNA1D, CADM2, CADPS2, CAMKMT, CAPN2, CARS1, CASK, CASP9, CBFA2T2, CBR4, CCNT2, CCNY, CDC42BPA, CDK19, CEACAM1, CEP112,
CHGB, CKAP4, CLASRP, CLIP2, CLIP4, CLTA, CLU, CNNM1, CNNM2, CNTN1, CNTNAP3, CNTNAP3B, COL4A3, COQ10B, COX7A2L, CP, CPEB3, CPLANE1, CSAD, CSNK1D, CSPP1, CSTPP1, CTCF, CTNND1, CTPS2,
CTSA, CTSB, CTSD, CTSL, CUX1, CXXC1, CYFIP1, CYP24A1, CYSTM1, DAPK1, DCBLD2, DCTN4, DDHD1, DDX17, DENND4A, DHX32, DHX36, DIAPH2, DIDO1, DIPK1A, DIXDC1, DLG5, DNAAF9, DNAH14, DNM3,
DOCK3, DOCK4, DPM1, DSCAML1, DUSP5, DYNC1I2, EDEM2, EGFR, EGR1, EHBP1, EIF2S2, EIF4G3, ELF3, ELL2, EML2, ENSA, EP400, EPB41, EPHX1, ERC2, ERMP1, ERRFI1, ETF1, ETV3, EXOC6B,
EXOC7, EYA4, EZR, FASN, FAT1, FBXL17, FBXL20, FBXL4, FCGBP, FGA, FGD6, FHIT, FHL2, FMNL2, FN1, FOSB, FOSL1, FOXN3, FOXRED2, FRMD3, FRMD5, FUBP3, GABARAPL1, GALM, GART,
GATAD1, GCLM, GDF15, GKAP1, GLS2, GNA12, GNA13, GNL2, GNS, GOLM1, GOLT1A, GON4L, GPATCH8, GPRC5A, GPX2, GRAMD1A, GRB14, GRIK5, HEATR5A, HGSNAT, HIF1A, HIP1, HLA-E, HOMER2, HSD17B14,
IDI1, IFT81, IGFBP4, IGSF1, IKBIP, INO80D, IRAK2, IRS2, ITGAV, ITPRIPL2, ITSN2, JUP, KANK1, KANK2, KCNT2, KDM7A, KIAA1328, KIF21A, KLF10, KLF6, KLF7, KLHL5, KMT5B, KTN1, LACTB2,
LDAH, LDLR, LDLRAD4, LGALS12, LGALS3BP, LHFPL2, LITAF, LMNA, LPP, LRBA, LRMDA, LRP10, LRP1B, LRRFIP2, LRRK2, LTBR, LURAP1L, MACROD2, MAP2K5, MAP2K7, MAP4K3, MAP7, MAPK1, MBD4, MBNL1,
MBNL2, MBOAT7, MBTD1, MCFD2, MDM2, MEGF8, METTL25B, MFF, MFGE8, MGLL, MITF, MKLN1, MORF4L2, MPHOSPH9, MTHFD1L, MVP, MYO18A, MYO9A, NAPEPLD, NAV1, NAV3, NBEA, NBEAL1, NBR1, NDFIP1,
NDRG1, NDUFS4, NEDD4, NEDD9, NEK1, NEK9, NETO2, NFAT5, NFE2L2, NFIA, NIPSNAP2, NKTR, NOP53, NPRL3, NQO1, NR1D2, NR4A1, NR5A2, NRAS, NRG1, NSA2, NT5C2, NTS, NUMB, OGA,
OLFM2, OPHN1, ORAI2, OSBPL1A, OXSR1, P2RX4, P3H4, PACS1, PACS2, PAQR5, PARD6B, PARG, PARP6, PCDH9, PCDHB16, PCED1B, PDE7A, PDE8A, PDIA5, PDPR, PER2, PGM2L1, PHAX, PHF20L1, PHF21A,
PI4KA, PICALM, PIGB, PLAUR, PLCB1, PLCD3, PLCXD3, PLD3, PLEKHH2, PLOD2, PLPP3, PMEPA1, POC1B, POFUT4, PREPL, PRPF8, PRTG, PTGR1, PTGS2, PTPN12, PTPRA, PTPRJ, PTPRK, PTPRM, PUM1,
R3HDM2, RAB18, RABGAP1, RALGAPA1, RANBP17, RAP1B, RAPGEF1, RAPH1, RARRES1, RB1CC1, RBM39, RCAN2, RERE, RFX7, RHOA, RILPL1, RIOK3, RNF213, RNF217, RPAP2, RPLP2, RPS16, RPS8, RXYLT1, SART1,
SCD, SEL1L3, SERINC5, SERPINE1, SESTD1, SETBP1, SETX, SFSWAP, SGK3, SH2D4A, SHLD1, SHLD2, SHPRH, SIMC1, SKIL, SLA2, SLC20A1, SLC22A23, SLC25A21, SLC2A1, SLC2A13, SLC38A1, SLC38A2, SLC38A9, SLC44A1,
SLC6A16, SLC6A9, SLC7A5, SLC7A6, SLF2, SMIM14, SMOC1, SNTB2, SNX25, SORT1, SOX4, SPAG1, SPECC1, SPINT2, SQLE, SQSTM1, SREBF1, SREBF2, SRFBP1, ST8SIA4, STAT3, STEAP2, STK38, SUSD1, SYAP1,
SYCP2L, SYNE1, SYNJ2, SYNJ2BP, SYT1, TACC1, TAF15, TBC1D4, TBC1D8, TBCE, TCERG1, TESC, TFPI, THSD7A, TIPARP, TLE5, TM4SF20, TMC7, TMEM135, TMEM144, TMEM41B, TNFSF15, TNRC6B, TNS3, TOM1L2,
TOP2B, TPD52L1, TPM4, TRA2A, TRAM1, TRIB3, TRIM2, TRIO, TRPC1, TSG101, TTC17, TVP23B, TXN2, TXNRD1, UBAP1, UBE2V2, UBE4B, UBR1, UBR3, UGDH, USP33, USP34, USP47, VASP, VIRMA,
VPS13C, VPS35L, VPS51, VPS53, VSIG10, WAPL, WDFY2, WDR44, WWOX, XIAP, YARS1, YIF1B, YLPM1, YPEL5, YWHAZ, ZC3H12C, ZC3H14, ZFP36L1, ZFYVE1, ZKSCAN1, ZNF217, ZNF33A, ZNF609, ZSWIM5, ZSWIM7

Down-regulated or lower (500):
GRB2 ARHGAP24 MUC5AC ADNP JMJD1C ARHGAP11B BAZ1B CCAR1 ADAR SUZ12 PDE4B BRCA1 DIS3L GAPDH HADHA ABTB2 HSP90AA1 EPB41L1 MB21D2 IMMP2L PRKDC NCAPG2 SUPT5H KMT2C MACF1
MGST1 RHOBTB1 RPL19 CANX CLASP1 RPL32 MPP3 KIF18B SBF2 RTN4RL2 ITGA3 GFPT1 RPLP1 SBNO2 MICU1 ATP2A2 POLA1 GTF2IRD1 FILIP1 POTEF PDE3A YWHAQ CEP128 UCK2 RPL28
EXT1 DGKD SUCLG2 LARP1 MED29 CLIP1 TSKU VTI1A CENPE ARHGAP32 FKBP5 FTL ARID2 POLR2A DOCK5 TRIP12 MMAB RAD18 APRT GNPDA1 L2HGDH MARK3 GOLPH3 DARS1 IQGAP1
ACTN1 CENPF FNDC3B TM4SF4 SUMF1 P3H2 HSP90AB1 SPTAN1 AGR2 SEPTIN9 TUBB DOCK1 PDE7B CHCHD3 SLC4A4 TALDO1 AGAP1 RPS5 XPO1 PRAG1 URI1 ZNF367 MCM4 COL4A2 SRRM2
PTK2 GSPT1 CHD4 P4HB EIF2AK4 DNA2 WWTR1 HNRNPC RPS3 ANKRD13C DDX10 SLC12A2 CELSR1 MALT1 TKT TENM3 NDRG3 ACACA R3HDM1 LDLRAD3 SOS1 PLEC OAZ1 LIMCH1 NANS
LUC7L3 TRIM28 GALNT14 CAMK2G PPP3CA TPI1 DENND1A FOXK1 CELF1 RAD23B DHX33 DCDC2 ZC3H18 UBE2R2 CTNNA1 YWHAG KRT8 SPTBN1 RPN2 UBE2O KNTC1 ECPAS PDS5A ATP1B3 SFXN1
PTCD3 MAPKAP1 KPNA4 ECT2 TMOD3 GLIS3 CHPT1 PSD3 MCCC2 KIAA1958 MED13L NAA50 ARID4B COX5A EXOC4 UBR5 BIRC6 VPS35 NUCKS1 RPS19 ZRANB3 EIF4G1 VPS72 FBXO11 TASP1
SRBD1 TBC1D22A CAMTA1 FRYL COMMD1 NUP62 CENPK TOMM70 HERC2 SHANK2 EEPD1 CTBP2 RPS29 UBE2G1 LRRFIP1 RAB10 POLR2L RNF19A BRIP1 IGSF11 CLINT1 WAC RBFOX2 MLLT3 PUDP
CENPP KRT18 BRAF NLN PABPC1 CAPNS1 EEF1D EPC1 OPA3 NAA15 LASP1 WWC1 NCAPD2 RPL37A TGM2 GTF2I KAT6B THRB KRT19 RPS6KB1 EIF3A CENPB AKAP12 USP15 BSG
HSPA5 ZFC3H1 GPR39 TFCP2 EIF5AL1 FYCO1 SINHCAF ATP2B1 ZSWIM6 PACSIN2 PAFAH1B1 NUP133 SMARCC1 RBFOX3 CCNI TET3 CYRIB TUBA1B GRID1 RPS9 TCF7L2 FOXK2 GABRB3 IGFBP3 ATG7
GPS2 SNX5 DDB2 TUBB4B NCKAP5 RABEP1 RBL1 XPR1 HPCAL1 ATAD2 DDX46 MAN2A1 ACTN4 HERC1 CRLF3 PKM RSF1 ASAP1 LOC112694756 HDGF GSR SP3 CCDC88A PSMD1 SPIDR
AP1G1 TBL1XR1 ST6GAL2 GNAS GNB1 TLK1 PAWR RUSC2 AQR KDELR1 UBL4A ANXA1 RNF216 ZFAND3 TPX2 CCT4 TANC2 PARD3 ILKAP OLA1 WDR73 PLXNA2 EVA1C SH3RF2 PRRC2B
CCDC138 FANCI PAPSS2 HSP90B1 AFG2A MYLK VIM EIF4G2 PRC1 LGR4 HSPB1 MPRIP LPAR1 PHGDH RPLP0 TEAD1 PRR11 IGF2BP3 ZNRF3 MSI2 PKP4 CERT1 PFN1 HS2ST1 KCTD1
PBX1 VMP1 NF1 ACTG1 FAM13A EIF3H RANBP2 CSGALNACT1 TMEM164 UBE2E2 RC3H1 HSPD1 SERPINA2 FUT8 TRPM7 S100A10 PPP1CB SLC23A1 RBM25 CAMSAP2 MYO1E NOL10 CAVIN1 FAM107B ENO1
MPG NTRK3 CRIM1 FAF1 ARHGAP21 LARGE1 SGO2 SEPTIN6 FA2H COMMD10 LRP11 TET2 LPCAT3 AKR1C2 MDN1 ATP5MC2 ALDH1A1 ZNF638 MAP2K1 RPS17 CCND1 SEC31A LRP8 SSH2 KRT81
B4GALT5 PRPSAP2 TAF1 FLNA LMNB2 EFNA5 KIF13A RBPMS FLNB DUSP16 SRGAP1 DNAJC5 ATP8B1 AP1S3 ABR RPS11 ANP32B PDE10A SMAD3 MKI67 ACO2 TNPO1 CA12 HELLS CDC42BPB
BCL2L1 RPL8 ALDH3A1 TASOR2 NCOR2 RPL11 RBM33 ROCK2 PDGFD ESF1 VPS13B SLC39A11 NIPSNAP1 IPO7 VKORC1L1 MCU ANAPC7 CCDC12 KYNU SPATS2 ASAP2 WDFY3 DDX56 NCOA3 KANSL1
PRKCA INO80 RASAL2 TMSB10 ADD3 CSE1L BABAM2 USP32 PPFIA1 TFDP2 NEDD4L MAP3K21 KIF14 XRCC5 TM4SF1 PDE4D DIAPH3 EML4 ASCC3 PALLD PRRC2C SIPA1L1 SZRD1 CDK5RAP2 GTF3C2
PSMF1 MYO1B EMP2 ZC3H3 YWHAB CACNA2D1 ITGB1 IGF1R UBE2D3 PDSS2 RPS2 PHIP NEIL3 EVL NUP160 CBFB TPR AKAP10 PTBP1 RNF43 TGFBR2 THADA MSH2 ATP5F1B PPP1CA
GPC6 NUP210 SFT2D2 PM20D1 GCLC SND1 ITPR2 CMIP AK1 RABGAP1L HMMR LARP4B NOP58 PSPH AKR1C3 BCAS1 DHX9 TOP2A FKBP15 ASPM SMAD2 TNFRSF1A NIPBL ACBD3 XRCC2
